Set: 3d VA
Species: Rattus norvegicus
Database: Enrichr library TG GATES 2020
Set type: genes differentially expressed in rat or human cells and tissues after a compound
Resource: https://toxico.nibiohn.go.jp/english/

Genes (195):
Abcc2 Abcg8 Abi3bp Dap Acly Acsf2 Acsl5 Acsm2 Acy3 Adh7 Adora1 Adss1 Aif1 Ak4 Akr1c3 Aldh1b1 Aldh1l1 Aldh1l2 Anxa2 Dao Arhgef26 Atp11c Atp2b2 Atp5if1 Avpr1a
Baz1a Bckdha C5h1orf50 C8h11orf65 Ca2 Cadm1 Ccdc80 Ccl26 Ccnd1 Cdc42ep4 Cebpb Cfd Cidec Cirbp Col1a1 Csad Cstpp1 Cxcl1 Cxcl12 Cyfip2 Cyp26a1 Cyp26b1 Cyp2a1 Cyp3a18 Cyp4a8
Cyp51 Cyp8b1 Ddc Decr2 Dhcr7 Dpt Dpyd Dusp6 Ech1 Echdc3 Eci3 Edem1 Ednra Eed Lbp Elapor1 Elovl5 Elovl6 Erap1 Fabp5 Fads1 Fads2 Fcgr3a Fcna Fdps
Fgl1 Filip1l Fjx1 Fkbp5 Fmo3 Fmo5 Fnip1 Gas6 Gja4 GM14744 Gnmt Gpr108 Gpt Gria3 Gstp1 Gstt1 Gzma Hacl1 Herpud1 Hes6 Hmgcs1 Hyal3 Ifi27l2a Igf2bp3 Igfbp2
Il6r Inpp1 Ip6k2 Junb Lect2 Lgsn LOC100909729 LOC102546992 LOC120102855 LOC501038 Lox Lpin1 Lrat Lrp6 Lurap1l Lysmd4 Lyve1 Mak16 Mat1a Mfsd2a Mix23 Msmo1 Mt2 Mvd Nampt
Nap1l1 Nedd9 Nfe2l2 Nln Nqo1 Nr1d2 Nrbp2 Nudt4 Ociad2 Omd Orm1 Pabpc1l2a Pak1ip1 Pcp4l1 Pde4b Pemt Pik3r1 Pilra Pla2g12a Pld4 Plxnb1 Poteml2 Proser2 Prxl2b Psmb9 Ptger3
Ptprj Rasgef1b Rb1 Reep6 RNASET2A Rnf125 Rnpc3 RT1-CE1 Rt1-ec2 RT1-S3 RT1-T24-4 S1pr3 Sardh Scn1b Sectm1b Serpina6 Slc17a3 Slc25a25 Slc27a5 Slc28a2 Slc4a4 Slco1a4 Slx1b Sorl1 Spink1
Sqle Stat3 Steap3 Stra6 Tasor Tenm2 Tfr2 Thoc5 Tom1l2 Trps1 Tsc22d3 Tsku Ttbk2 Ttc13 Ugt2b1 Usp2 Zfp189 Zfp354a Zfp385a
